# SERPINB9

Organism: Homo sapiens
Source: CM4AI KOLF21J CRISPRi Gene Perturbation Atlas, Harmonizome

Up-regulated genes (195):
FGL1, C10orf67, H2BC11, GGT5, TSSK4, ASCL2, PRR18, SPATS1, ADCK5, GJD2, KCNJ1, SUSD2, MORC1, ELP6, QTRT1, CTSF, MAB21L1, OOSP1, GJA3, POU4F1, TRPV5, ZBED6, FOLR2, FOXG1, TRIM10,
GALNTL6, KCNS1, LHB, RLF, GUCA1C, CPA3, DCLK2, PRRX2, JADE3, NUTM2B, C1QTNF9, STPG3, ADCY4, GGT6, MISP, IGFL2, CEMP1, PROK1, LACTB, SYNGR4, LMOD3, PRODH2, TMCO2, TMPRSS3, SAMD7,
ALPK1, NIPAL4, H4C3, VTCN1, BHLHA9, SIRPB1, OXER1, COXFA4L3, SPDYE9, OSGIN1, PAX8, NRGN, ZNF541, EPPIN, ADAM29, NPFF, WNT7B, TAS2R60, CTRC, OR9H1, OR2L2, FPR2, ASS1, SSTR5, LYVE1,
HCRT, ARID2, KLK5, CACNG1, SLC22A10, TGM4, ADAM32, ARID3C, GRIA2, CSF1R, GJB3, TNFSF8, IARS1, SLC17A3, GPRASP3, TDRD1, TPSD1, SOX18, BARX2, PODN, ELAVL4, DLG4, FAM193B, NUDCD1, CEBPE,
PAGE4, HNRNPA1L3, POC5, TRPM2, SIKE1, CHRND, MYEOV, HLA-DRB5, R3HDML, UNC13C, KAZALD1, ELOA2, OR51B5, TMEM243, FRG2C, GBP2, HMGN2, CAVIN2, KRTAP5-7, SPRED3, GPSM1, NOP53, ADGRB2, CEBPA, ANXA10,
EYA3, PDE6A, SLC40A1, SRPK3, PCDHGA11, CYP1A1, GREM1, FGL2, CD79A, CYP3A4, SLC49A4, MPST, APOC4, RLBP1, PRR35, GPN1, EMP1, MBD5, ATP6V0A4, OLIG3, CD69, NUTM2A, CHPT1, MAGEB17, TMPRSS13,
CEACAM8, LILRA6, ZFR, HRH1, TMBIM6, DNAJC22, RPA4, GBP6, SLC18A3, DLX4, TAS2R39, PIP4P1, TCP1, RTP3, SCGB1A1, NPC2, PAX2, CD33, OGDH, CRX, CHD9NB, LRMDA, DGKB, TECTB, PASD1,
PAX9, SOWAHA, MEFV, TNFSF18, GLT6D1, SEC62, APOL1, NPM1, HS3ST6, IRF6, BCL2L15, AVP, TNFRSF17, PIGR, HBG2, MUC22, CCNI, CALHM3, DDX4, SRGN
